Gene list: LJP006 MCF7 3H-geldanamycin-0.37
Species: Homo sapiens
Database: Enrichr library LINCS L1000 Chem Pert
Set type: genes differentially expressed after treatment with a drug or compound
Resource: https://clue.io/

Up-regulated or higher (57):
CSGALNACT1 HSPH1 CHAC1 CARMIL1 FKBP14 ITM2C KRT6A DDIT3 SDC2 PSAT1 AGR2 JUN GNA15 SLPI POSTN SPP1 ENPP1 TOB1 SLC39A14 ADCY9 SLC1A4 DDIT4 GSTM2 HSPA6 NNMT
MLLT11 CXCL8 COL9A3 KRT14 VAV3 DNAJB1 SLC9D1 DNAJC12 GLS COTL1 COL11A1 CLEC11A CHI3L2 COL5A2 HERPUD1 FOS HNRNPH1 SRPRB PMP22 HSPA1A MT1F RAB29 LRRC15 MB S100A2
MAL XIST ELAVL1 FGFR2 ATF3 DNAJB9 CKAP4

Down-regulated or lower (55):
MEIS2 GEM DCLK1 MDK ACP3 FYN SRPX IL13RA2 AKR1C2 TLR4 FASN STC1 SLC25A14 ALDH1A3 CLEC2B CD36 C2CD2 MSRB2 SFTPB S100A8 RRM1 GNAI1 PTGDS NIBAN1 ACSL5
YME1L1 CXCL10 EPS8 SEMA3C IFI27 CCND2 S100A12 PLIN2 SERPINE1 CRABP2 RFTN1 CEACAM6 S100A11 LYN DPYSL3 CELF2 ADH5 MYLK MAN1A1 MYH11 TIMP1 EGR3 RHOV ADH1B KCTD12
LGALS3BP CYP4B1 C14orf132 IGFBP6 C7
